# Xanthoxyline

Organism: Homo sapiens
Source: Enrichr library LINCS L1000 Chem Pert Consensus Sigs
Set type: genes differentially expressed after treatment with a drug or compound
Resource: https://maayanlab.cloud/sigcom-lincs/#/Download

Up-regulated or higher (241):
UQCRC1, IL27RA, CCNE2, CD36, SCG2, DUSP2, CLIC5, SCGB2A2, TIMM9, NCKAP1L, CXCL12, PROM1, GAL, MCOLN1, UBAC1, HLA-DPA1, CSF2RB, NFATC3, AREG, MRPS2, BOP1, MAST2, C5AR1, GEMIN6, SCYL3,
CHRNA3, RUFY2, GEM, WDR7, SNX11, MRPS30, THBS2, SLC1A3, MMP19, S100A7, PCOLCE, EFHD1, CALML5, VPS28, CNN3, POGLUT2, S100A8, SERPINF1, SIX2, HOXB6, EIF5, MAGEA4, NACC2, ATP11B, EGR3,
DCN, ACYP1, BCL2A1, VSIG4, ITGA4, PGAM1, VDR, COL5A1, IL2RB, CD163, RTN2, TRPS1, MCM6, PRIM1, HNMT, WT1, HTRA2, PAPSS2, RUNX3, ADGRF5, ALOX5, FABP4, CCNB1, VCAN, C6,
CTSZ, F12, NDUFS2, IGFBP4, ATP6V1D, CHGB, GLS, CHEK1, DDX39A, PCSK6, LRRC15, THEM6, BMI1, MTRR, PTPN3, GNAI2, GINS2, SLC5A6, CYFIP2, S100A9, MGLL, ADA, DFFA, TLE1, RCBTB1,
DEPTOR, TMPRSS3, SCO2, CX3CR1, APOBEC3B, CD84, CXCL13, FAP, PUF60, SMYD2, WDR12, MS4A6A, DACT1, HIGD1A, HSPH1, SCGB1D2, FCGR2B, CCDC69, FLG, TTC9, RORA, TIMP3, ASPN, CDC45, DPYD,
CHD1, CNPY3, DHFR, KLK8, COL10A1, OLFML2B, FASTKD3, TFAP2C, TFR2, SPR, HSPA6, IFNAR1, MYB, CD300A, RND3, MRPL57, KIF20A, TFRC, FAIM, MMP10, GPR183, CST6, PAEP, ELP1, FJX1,
COL11A1, COL3A1, KIF15, SLC7A6, CCL18, CRABP1, MTPAP, NSA2, CD58, POSTN, TMEM176B, MCM5, CEBPA, P3H4, DLGAP5, RCAN1, FCER1A, KRT23, SETMAR, PDLIM5, MS4A4A, PWP2, INHBB, HMMR, MCM10,
E2F8, FCGR3B, FGR, CDH11, MREG, AIF1, UGDH, HAT1, CEP57, CYC1, EPS15L1, GAS1, TREM1, SCGB2A1, CLEC7A, PLEK, LCP1, KLK6, IMP4, ACOX2, BBOF1, FOXO1, SPON1, PDGFRA, AHNAK2,
SUCLA2, NUSAP1, SLC29A1, PACSIN2, DNAJC24, CP, CXCL1, CD14, PCNA, HSPA8, PCGF1, KLK7, SLC1A1, SKP2, SLCO2B1, TPBG, UNC119B, LIF, IRF8, CORO1A, RNASE6, ESD, CENPU, SUGCT, SAMD4A,
CELF2, EPYC, CHAC1, SULF1, SLA, IMPDH2, AP1S2, RRM2, GTF3A, TXNDC9, THY1, IFRD2, RRP12, MRPS27, ATIC, SMARCD3

Down-regulated or lower (244):
ABCC1, ADAMTS1, ADGRG6, ADIRF, AHNAK, AIDA, AK4, AKAP12, AKR1B1, AKR1B10, AKR1C1, AKR1C3, ALDH1A1, ANXA10, APOA1, APOL1, AQP3, ARG2, ARL6IP1, ARPP19, ATP1A2, ATP2B1, AXL, BEX1, BIRC2,
BTG2, CAPG, CASP10, CAV1, CAVIN2, CCK, CCND2, CD63, CD9, CDH1, CDH2, CDK14, CERS4, CES1, CHRDL1, CLIC4, CLU, COL1A2, COL4A5, COL4A6, CPE, CPS1, CREBL2, CRYBG1, CSGALNACT1,
CSRP1, CST3, CSTA, CXCL5, CYBA, DDIT4, DDX3Y, DES, DHRS2, DIAPH2, DKK3, DNAJB2, DUOX1, DUOX2, DUSP5, ECM1, EIF1AY, EIF5A, ELF3, EMP3, ENO2, EPCAM, EPN2, ERLIN2, ERP29,
F3, FAM149A, FCGBP, FGFR1, FKBP1B, FLNA, FN1, FOXF1, FTH1, FTL, GCLM, GDF15, GGT1, GPM6B, GPNMB, GRN, GSTM3, HERPUD1, HLA-B, HLA-C, HLA-F, HMOX1, HPGD, HSP90B1, IDH1,
IFI16, IFI27, IFIT3, IFITM3, IGF2BP3, IGFBP6, IL1A, IL6ST, ISG20, ITGA7, ITPR3, JCHAIN, KCNAB1, KCNJ16, KDM5D, KIAA0753, KLHL21, KLK2, KLK3, KRAS, KRT13, KRT19, KRT5, LGALS1, LGALS3,
LGALS3BP, MAGED2, MAOA, MATN2, MME, MSLN, MSMB, MSN, MSX1, MT1E, MT1F, MT1G, MT1H, MT1M, MT1X, MXI1, MXRA7, MYH11, MYL6, MYL6B, NDRG1, NEDD4L, NKX3-1, NMRK1, NPTX1,
NPY, NQO1, NR3C2, NRN1, NTRK2, OLFM4, OPHN1, OPTN, P4HB, PCP4, PEG3, PKP1, PLA2G2A, PLAAT4, PLEKHB1, PLEKHJ1, PLLP, PLP1, PLPP1, PNRC1, PPP1R3C, PRNP, PRUNE2, PSCA, PSMB8,
PTGDS, PTHLH, PYCARD, RAB40B, RAP2A, REG1A, RNASET2, RPS4Y1, RRBP1, S100A11, SALL1, SAT1, SCD, SCGB1A1, SCNN1A, SEC61G, SEL1L3, SEM1, SERPINA3, SERPINA5, SFRP1, SLC16A4, SLC27A3, SLC2A3, SLC4A4,
SLC6A8, SLC75A1, SLC7A11, SOX17, SPAG4, SPINK1, SPINK4, STC1, STEAP1, STX3, SYT1, TACSTD2, TBC1D9, TBX3, TF, TFF3, TFPI, TGIF1, TIPARP, TM9SF3, TMBIM6, TMEM123, TMEM248, TMEM255A, TMPRSS2,
TNFSF10, TP63, TPD52, TRIM2, TRIM38, TSPAN8, TXNIP, UCHL1, UGT2A3, USP9Y, VEGFA, VNN1, VPS35, VWF, WDR45B, WDTC1, WFDC2, XPOT, YWHAZ
